# LJP009 HA1E 24H-GW-5074-10

Organism: Homo sapiens
Source: Enrichr library LINCS L1000 Chem Pert
Set type: genes differentially expressed after treatment with a drug or compound
Resource: https://clue.io/

Up-regulated or higher (32):
ATRAID, CD24, CD59, CD81, CHMP6, COL14A1, CUTA, CYP1B1, DNPH1, EEF1A2, FEZ2, FOXO1, FZD7, GSTK1, HOXB6, LHFPL6, MAN1C1, PAX8, PDGFD, PRKAR2B, PRKX, PTCH1, SDC2, SELENOP, SFRP1,
SOX9, SPRED2, SRGN, TIPARP, TMT1A, UCP2, ZNF589

Down-regulated or lower (55):
- TIMP3 (TIMP metallopeptidase inhibitor 3)
- YBX3 (Y-box binding protein 3)
- IPO13 (importin 13)
- TPSB2 (tryptase beta 2)
- HMGCS1 (3-hydroxy-3-methylglutaryl-CoA synthase 1)
- FN1 (fibronectin 1)
- PROM1 (prominin 1)
- PRKCH (protein kinase C eta)
- SQLE (squalene epoxidase)
- TYRP1 (tyrosinase related protein 1)
- CXCL9 (C-X-C motif chemokine ligand 9)
- ZNF274 (zinc finger protein 274)
- S100P (S100 calcium binding protein P)
- OAS1 (2'-5'-oligoadenylate synthetase 1)
- NEDD9 (neural precursor cell expressed, developmentally down-regulated 9)
- PGK1 (phosphoglycerate kinase 1)
- CXCL10 (C-X-C motif chemokine ligand 10)
- TRBC1 (T cell receptor beta constant 1)
- STK38L (serine/threonine kinase 38 like)
- NPIPB3 (nuclear pore complex interacting protein family member B3)
- TOX3 (TOX high mobility group box family member 3)
- AK4 (adenylate kinase 4)
- GCH1 (GTP cyclohydrolase 1)
- CX3CR1 (C-X3-C motif chemokine receptor 1)
- KRT23 (keratin 23)
- HMOX1 (heme oxygenase 1)
- FLNB (filamin B)
- HLA-DQA1 (major histocompatibility complex, class II, DQ alpha 1)
- GATM (glycine amidinotransferase)
- GPX2 (glutathione peroxidase 2)
- HOPX (HOP homeobox)
- ETS2 (ETS proto-oncogene 2, transcription factor)
- LAMP3 (lysosome associated membrane protein 3)
- C1orf116 (chromosome 1 open reading frame 116)
- RNASE6 (ribonuclease A family member 6)
- DDC (dopa decarboxylase)
- SCD (stearoyl-CoA desaturase)
- HBB (hemoglobin subunit beta)
- KIT (KIT proto-oncogene, receptor tyrosine kinase)
- IER5 (immediate early response 5)
- CDH1 (cadherin 1)
- KLK11 (kallikrein related peptidase 11)
- NDRG1 (N-myc downstream regulated 1)
- HSPA2 (heat shock protein family A (Hsp70) member 2)
- CREB1 (cAMP responsive element binding protein 1)
- RBPMS (RNA binding protein, mRNA processing factor)
- PDLIM5 (PDZ and LIM domain 5)
- PPP1R3C (protein phosphatase 1 regulatory subunit 3C)
- SERPINE1 (serpin family E member 1)
- CXCL11 (C-X-C motif chemokine ligand 11)
- DAPK1 (death associated protein kinase 1)
- TF (transferrin)
- AQP3 (aquaporin 3 (Gill blood group))
- FGG (fibrinogen gamma chain)
- IGFBP3 (insulin like growth factor binding protein 3)
